Organism: Homo sapiens
Source: Enrichr library LINCS L1000 Chem Pert
Set type: genes differentially expressed after treatment with a drug or compound
Resource: https://clue.io/

Up-regulated or higher (27):
- ACKR4 (atypical chemokine receptor 4)
- AMDHD2 (amidohydrolase domain containing 2)
- APBB2 (amyloid beta precursor protein binding family B member 2)
- APOE (apolipoprotein E)
- ASCL1 (achaete-scute family bHLH transcription factor 1)
- BABAM2 (BRISC and BRCA1 A complex member 2)
- CCDC144A (coiled-coil domain containing 144A)
- CMAS (cytidine monophosphate N-acetylneuraminic acid synthetase)
- CYP2A7 (cytochrome P450 family 2 subfamily A member 7)
- EZH1 (enhancer of zeste 1 polycomb repressive complex 2 subunit)
- GJB3 (gap junction protein beta 3)
- HEXA (hexosaminidase subunit alpha)
- IFT81 (intraflagellar transport 81)
- IGFBP1 (insulin like growth factor binding protein 1)
- ITPR1 (inositol 1,4,5-trisphosphate receptor type 1)
- LGI1 (leucine rich glioma inactivated 1)
- MOG (myelin oligodendrocyte glycoprotein)
- NRG1 (neuregulin 1)
- OR10J1 (olfactory receptor family 10 subfamily J member 1)
- P2RY13 (purinergic receptor P2Y13)
- PLS1 (plastin 1)
- POLD4 (DNA polymerase delta 4, accessory subunit)
- PRKCI (protein kinase C iota)
- RAB11B (RAB11B, member RAS oncogene family)
- RPA1 (replication protein A1)
- RTN3 (reticulon 3)
- SORBS3 (sorbin and SH3 domain containing 3)

Down-regulated or lower (30):
AKT1 ARG2 ASXL2 CAMK4 CDKN2D CHMP6 DSP ELK4 NPR2 PLEKHH3 POLR1HASP SMNDC1 ZNF783 ZNF787 ZNF79 ZNF839 ZNF84 ZNF93 ZNHIT1 ZNHIT2 ZNHIT3 ZNHIT6 ZNRF4 ZP2 ZPBP
ZRSR2 ZSCAN12 ZSCAN16 ZYX ZZEF1

Set: CPC002 VCAP 6H-BRD-K56515112 (medrysone)-10.0
